Organism: Homo sapiens
Source: CytoSig, expression response to cytokine treatment

Most responsive genes, best first:
- Up: ID3, ATP2B4, SMAD9, LY6E, PDGFRB, BMPR2, CCDC92, EFEMP2, BTG2, HSD17B11, COL5A1, LBH, RARB, PKP2, STOM, SMPD1, B2M, VAMP8, NRP1, HEG1, ITGAV, GLRX, SEMA5A, DNAJC1, FAM110B, YPEL5, SLC16A5, GADD45B, MBNL2, PLXNA2, ENC1, TIPARP, AHNAK, IGFBP3, LEF1, CYP1B1, IVNS1ABP, FAM114A1, KAT2B, MRC2, DNAJC15, B4GALT1, CALCOCO1, SERPINB1, CTSZ, GSTO1, KCNMB4, PNRC1, DCAF6, SAT1, MEIS1, CYP27A1, HECA, ZFHX3, PLSCR1, SENP7, NFKBIA, ADAM9, CDKN1A, NAV2, PTPRM, ANKRD6, TLN2, EPAS1, BACE1, PDE8A, GPX7, PMM1, ALAD, FILIP1L, SPHK1, KDELR3, MAN2B2, PLPP1, CTSL, PBXIP1, ADAM10, MAP3K1, CHD3, ATP6AP1, TIMP2, OAT, NEK7, GSN, DDIT3, KRT18, SMYD2, GSE1, RRAGB, SLC35F6, ZNF83, CRISPLD2, KDM7A, MPP1, ITM2B, ZMIZ1, GADD45G, TOM1L2, GRN, COMMD8, MCCC1, TEAD1, SIL1, LIN7B, ATP10D, SERINC1, CTSV, SLC12A4, DAZAP2, WBP1L, DAG1, NDRG1, IL13RA1, MPC2, IL6ST, LIMA1, STX5, PERP, ABCA1, LHFPL2, FAM102A, SEMA6A, LRP10, KANK1, GOLGA2, DERA, ADAM19, AGPAT3, ARID5B, NCOA4, SOCS3, SNX2, CREB3L2, NMRK1, RAI1, PTPN21, CRELD1, CDC42EP4, CTSB, NRIP1, ANKRA2, WWC3, ELF4, DCAKD, OSBPL2, YIPF5, CACNB3, SERTAD2, TPM1, CD99, DNASE2, KIFAP3, UBL3, SDC3, ARHGEF17, MPZL1, HBP1, OPN3, CRIP2, RWDD2A, STAT2, PPFIBP1, RHOB, SYNJ1, CANT1, SMARCD3, TRAF3IP2, SC5D, OS9, FKBP9, HABP4, CDK19, SYNM, ANKMY2, PLPP3, MTMR11, DUSP3, LPGAT1, UBE2J1, RRBP1, ULK1, FEZ2, MXRA8, PJA2, MYLIP, NCSTN, ATP7A, HGSNAT, TPST1, STX8, PGM3, KLHL24, ARL6IP5, PLIN3, IDH2, CAPG, HEXA, DDAH2, GNS, ARMCX6, DUSP1, TMEM62, ATXN1, R3HDM2, SECISBP2L, B3GNT2, SLC7A7, NUCB1, SMIM14, ARHGDIB, NIT1, SERINC3, RCAN3, DNAJB9, SHTN1, ASXL1, THBS3, VPS28, ARMCX3, RIT1, EHD3, TMLHE, CLTB, TRIP10, PCMTD2, LAMB1, NEU1, IGSF3, CTDSP2, TMF1, ARSA, FER, ZFP36, C11orf49, ECHDC2, SSH3, RNASEL, DPY19L1, SOS2, ABHD4, ITFG1, H6PD, VPS54, SMAGP, IQGAP1, LMF1, HERC1, ANKH, BMPR1A, PPCS, DCTN3, MAGED2, GYS1, SLC38A10, KLHL9, QPRT
- Down: POLR3G, LRIG1, PIM2, SLC29A1, TUBA4A, PHC1, BCAT1, SACS, AASS, CRMP1, POLR1B, CD3EAP, LRP8, RRP1B, RNF138, JADE1, MYBBP1A, CEBPZ, WDR43, NOP16, ETV1, HK2, TXLNG, FAM216A, TSR1, LRRC17, PRKAR1B, ALDH1B1, CXCR4, NRIP3, TRIP13, ZNF239, PAK1IP1, NAT10, RBBP8, SRM, BEX1, PTBP2, TTLL12, DDX21, CYCS, AMD1, TOX, IGFBP6, PPRC1, RRP15, DPYSL4, JMJD1C, MRTO4, COA7, OXCT1, BRIX1, MAK16, RRS1, EIF1AX, PRPF19, AGPAT5, RMI1, NOL11, RIF1, DNAAF2, NOL6, NUDT11, WDR3, NIP7, POP7, MAT2A, ADSL, FZD7, TAF4B, PES1, PDSS1, DBF4, CHCHD3, SLC39A14, TERF1, METTL8, RCL1, NOLC1, SORD, TOMM40, UNG, ABCE1, BUB3, SNRPD1, PKIA, SUPV3L1, DNAJC2, SDAD1, GART, CDC7, HPRT1, DPH2, LFNG, METTL1, PNO1, NPTX1, CASP3, VCL, NUFIP1, GINS3, HSPA9, ZWILCH, SEH1L, RUVBL1, CSE1L, TIMM8A, USP9X, SUPT16H, TTC27, NLE1, MPHOSPH6, SAMHD1, MSH2, C1QBP, TRIB2, SLC20A1, ZNF589, ARG2, XPO6, GPI, NOC4L, PSAT1, TRIT1, FARSA, MTRR, KNOP1, PA2G4, DSCC1, GDAP1, POLR1E, TSPAN7, GMNN, PUS1, MTHFD2, NDC1, SH2B3, CSTF2T, FOSL1, ISG20L2, TBC1D4, RFC3, NFYB, MOCOS, AIMP2, GRPEL1, CCT6A, FGFR4, DHX35, SERBP1, ACTR3B, HOMER1, EIF2S1, PHB, TP53, FAM131B, URB1, TEX10, HSPA4, CKB, NUDT21, PSMD12, CCDC88A, ANKRD28, HELLS, NEDD4L, SNU13, RBPJ, GBE1, EXOSC9, EIF4A3, EIF3B, AGTPBP1, TSEN2, SUV39H2, MRPL11, JARID2, SMC3, NCL, DCUN1D4, PRPS1, PARP1, RIOK2, G3BP1, ADAM23, DAXX, PUS7L, SNRPB, EIF5, NDUFAF4, SRSF10, LSG1, RFWD3, TBC1D31, SLCO3A1, NOCT, CHST7, ECI2, UBIAD1, MED14, BAG1, MRPL15, RND2, SLC1A5, DIMT1, KATNB1, NAE1, WDHD1, RFC2, SF3A3, SCAF4, PITPNC1, MAPKAP1, HMGA1, MCM7, GTPBP4, BAG5, USP10, DHX15, PTPN2, ZMYND8, TRAP1, ZNF195, CNBP, MTHFD1, AP1S2, MYO1E, ZNF33B, EIF5B, DHX9, MRPL35, WDR12, KDM1A, ILF3, TCOF1, SHMT2, THBS4, USP7, SYNCRIP, RPF1, NUP155, HMGB1, PHLDA2, CNIH4

Cytokine: BMP4